Organism: Homo sapiens
Source: Enrichr library HDSigDB Human 2021
Set type: gene signatures collected for Huntington's disease research
Resource: https://www.hdinhd.org/

Genes (73):
PZP, GJA1, QDPR, ALDH6A1, NUBPL, NECAB2, CLCN2, CLMN, SERPINB1, LPCAT4, AMER2, SLC27A1, NGEF, GRIA3, ETNPPL, ACOT11, CCDC136, DGLUCY, PITPNC1, KCNJ10, SLC1A2, EFHD2, PADI2, GLUL, SLC4A4,
LRRTM1, CRYAB, SPOCK2, NOS1, FDPS, NDRG2, TCERG1, SEMA4A, SERPINA3, SERPINE2, MAP6D1, SERPINA1, SPARC, SGTA, ENTPD2, PRODH, RAB3B, HMGCS1, CAMKK2, RYR2, SEC14L2, ACSS1, ALDH1A1, SLC7A10, TTYH1,
PRKCD, ATP1B2, FN3K, GAS7, SHANK3, CLU, SYT6, CIT, ALDH1L1, SPARCL1, CYP2J2, ITGB8, CLCN1, PRDX6, TST, SLC18A2, TPH2, F3, GLTP, PEX5L, NUDT18, PHKB, PLCL1

Gene set: Down-regulated Proteins In The Midbrain Of R6/2 Vs WT PXD008099
